# Flutamide_MIA PaCa-2

Organism: Homo sapiens
Source: Harmonizome dataset Tahoe Therapeutics Tahoe 100M Perturbation Atlas
Set type: drug perturbation
Association: gene-drug perturbation associations by differential expression of gene following drug perturbation
Measurement: gene expression by RNA-seq

Flutamide perturbation in MIA PaCa-2 cell line (Tahoe Therapeutics)

Increased expression (100):
ERRFI1, TXNRD1, EEF2, TM4SF1, SCD, RAI1, SLC4A7, GPRC5A, VIM, SLC38A2, MACF1, IGF2BP3, EREG, BNIP3L, YEATS2, USP34, ARHGAP5, PGK1, SPAG9, ITGB1, GBE1, UAP1, TMEM41B, PYGL, HOOK2,
SPRY4, UACA, MKI67, DYNC1H1, KLF6, CSNK1A1, PABPC1, KMT2E, ESYT2, ANGPTL4, LOXL2, WWTR1, GCNT2, SERPINB9, ASAP1, EZR, UPP1, NAV2, ZEB1, MINDY2, USP9X, ADAM17, AFF4, PSD3, YWHAG,
SET, BIRC3, LDHA, NPM1, ACTG1, YWHAZ, PTPN12, ZMYND8, SERPINE1, FLNB, CENPF, DPYSL2, PTP4A2, CLTC, FNIP1, ASAP2, CXCL8, BCAR3, DOCK11, SEC24A, RERE, HSP90AB1, RTN4, GPAT3, TRIP12,
ATP2B4, APP, CEP170, SLC20A1, SMG1, PHLDB2, ITPR3, RABGEF1, UBR4, PRKRIP1, CDK19, JMJD1C, CANX, ARRDC3, KIF5B, HDAC9, EMP1, MYH9, MBNL2, PODXL, TMED2, CAPN2, ADAM10, MIB1, YES1

Decreased expression (100):
- PTMA (prothymosin alpha)
- TP63 (tumor protein p63)
- GAPDH (glyceraldehyde-3-phosphate dehydrogenase)
- HSP90AA1 (heat shock protein 90 alpha family class A member 1)
- FTL (ferritin light chain)
- TMSB10 (thymosin beta 10)
- CADM2 (cell adhesion molecule 2)
- POTEF (POTE ankyrin domain family member F)
- RPS6 (ribosomal protein S6)
- RPS8 (ribosomal protein S8)
- DPYD (dihydropyrimidine dehydrogenase)
- ZDHHC14 (zDHHC palmitoyltransferase 14)
- MT2A (metallothionein 2A)
- RPS19 (ribosomal protein S19)
- SEMA3A (semaphorin 3A)
- SEMA3C (semaphorin 3C)
- RPL35A (ribosomal protein L35a)
- WSB1 (WD repeat and SOCS box containing 1)
- YBX1 (Y-box binding protein 1)
- SP100 (SP100 nuclear body protein)
- RPL12 (ribosomal protein L12)
- ZSWIM6 (zinc finger SWIM-type containing 6)
- RPL28 (ribosomal protein L28)
- DDX60L (DExD/H-box 60 like)
- HSPA5 (heat shock protein family A (Hsp70) member 5)
- RPL19 (ribosomal protein L19)
- HLA-A (major histocompatibility complex, class I, A)
- TXNIP (thioredoxin interacting protein)
- RPLP1 (ribosomal protein lateral stalk subunit P1)
- HLA-B (major histocompatibility complex, class I, B)
- TSC22D2 (TSC22 domain family member 2)
- HSP90B1 (heat shock protein 90 beta family member 1)
- B2M (beta-2-microglobulin)
- RPLP2 (ribosomal protein lateral stalk subunit P2)
- RPL26 (ribosomal protein L26)
- RPS10 (ribosomal protein S10)
- PARP14 (poly(ADP-ribose) polymerase family member 14)
- RPL36 (ribosomal protein L36)
- LOC102724023 (glutamine amidotransferase class 1 domain containing 3B)
- ARIH1 (ariadne RBR E3 ubiquitin protein ligase 1)
- INTS6 (integrator complex subunit 6)
- RPL34 (ribosomal protein L34)
- RPL31 (ribosomal protein L31)
- TNS3 (tensin 3)
- MAP1LC3B (microtubule associated protein 1 light chain 3 beta)
- PMP22 (peripheral myelin protein 22)
- RPL9 (ribosomal protein L9)
- BRD2 (bromodomain containing 2)
- RPL35 (ribosomal protein L35)
- RPS25 (ribosomal protein S25)
- RAB7A (RAB7A, member RAS oncogene family)
- DPH6 (diphthamine biosynthesis 6)
- IFIH1 (interferon induced with helicase C domain 1)
- RPS5 (ribosomal protein S5)
- RPS23 (ribosomal protein S23)
- EPHA4 (EPH receptor A4)
- GNPDA1 (glucosamine-6-phosphate deaminase 1)
- TPI1 (triosephosphate isomerase 1)
- PLSCR1 (phospholipid scramblase 1)
- DYRK1A (dual specificity tyrosine phosphorylation regulated kinase 1A)
- FOSB (FosB proto-oncogene, AP-1 transcription factor subunit)
- RPL8 (ribosomal protein L8)
- PKM (pyruvate kinase M1/2)
- S100A9 (S100 calcium binding protein A9)
- RPL23 (ribosomal protein L23)
- RPS24 (ribosomal protein S24)
- RPS16 (ribosomal protein S16)
- RPS14 (ribosomal protein S14)
- RPS12 (ribosomal protein S12)
- DNAJA1 (DnaJ heat shock protein family (Hsp40) member A1)
- TOP1 (DNA topoisomerase I)
- RPL11 (ribosomal protein L11)
- NEK10 (NIMA related kinase 10)
- H1-0 (H1.0 linker histone)
- ARID4B (AT-rich interaction domain 4B)
- IFITM1 (interferon induced transmembrane protein 1)
- RPS15 (ribosomal protein S15)
- GNAS (GNAS complex locus)
- TPT1 (tumor protein, translationally-controlled 1)
- RPS29 (ribosomal protein S29)
- RPL5 (ribosomal protein L5)
- ASTN2 (astrotactin 2)
- HMGB1 (high mobility group box 1)
- RPL36A (ribosomal protein L36a)
- COL5A2 (collagen type V alpha 2 chain)
- RPS21 (ribosomal protein S21)
- SAMHD1 (SAM and HD domain containing deoxynucleoside triphosphate triphosphohydrolase 1)
- RPL39 (ribosomal protein L39)
- ISG15 (ISG15 ubiquitin like modifier)
- RPS13 (ribosomal protein S13)
- RPS20 (ribosomal protein S20)
- LGALS3 (galectin 3)
- RPS11 (ribosomal protein S11)
- IFRD1 (interferon related developmental regulator 1)
- SRSF3 (serine and arginine rich splicing factor 3)
- NPR2 (natriuretic peptide receptor 2)
- SLC39A10 (solute carrier family 39 member 10)
- CFAP299 (cilia and flagella associated protein 299)
- NOP58 (NOP58 ribonucleoprotein)
- DEK (DEK proto-oncogene)
